Organism: Homo sapiens
Source: Enrichr library LINCS L1000 Chem Pert
Set type: genes differentially expressed after treatment with a drug or compound
Resource: https://clue.io/

Up-regulated or higher (19):
ARHGAP28, ATP6V0A2, BRD3OS, CEP104, DCAF8, DSG2, GABBR1, GGCX, GYG2, HMBS, IVD, JPT2, KAT7, KHDRBS3, LMF2, MARS1, NAXD, NOTCH1, NRG1

Down-regulated or lower (5):
ATP6V0A2 CALM1 CCDC33 DTNA HAVCR1

Gene list: CPC012 MCF7 6H-BRD-K33676730-10.0
